# Marrow-Derived Treated 15D-Pgj2 15D-Pgj2-Pc GSE85931 1

Organism: Mus musculus
Source: Enrichr library RNAseq Automatic GEO Signatures Mouse
Set type: genes differentially expressed between conditions of a GEO RNA-seq study

Up-regulated or higher (250):
A530064D06RIK Aars1 Abcb6 Abcc1 Abcc5 Abhd2 Abhd4 Acadl Acadvl Acot7 Acss2 Adrm1 Agfg1 Agl Ahsa1 Ahsa2 AI314180 Akr1a1 Akr1c13 Alcam Aldoa Als2 Ankrd28 Anxa7 Aox1
Por Arih1 Arrdc4 Atad2 Atf5 Atp13a3 Atp6v1a Atp6v1h Bach1 Bag3 BC005537 Blvrb Cacybp Cat Cbr3 Ccdc88a Cct3 Cct7 Cd81 Cds2 Chordc1 Chpf2 Clec4d Cln5 Cltb
Creg1 Cyb5a Dapk1 Dnaja1 Dnajb1 Dnajb2 Dnajb4 Dst Dync1h1 E2f6 Eaf1 Ednrb Eif5 Eprs1 Esd Etfrf1 Ext1 Ezr Fam219a Fbxo30 Fkbp4 Flywch1 Fth1 Ftl1 G6pdx
Gabarapl1 Gadd45g Gbe1 Gclc Gclm Gde1 Gdf15 Ggt5 Gss Gstm1 Gsr Hapstr1 Hgs Hmgcr Hmox1 Homer3 Hsp90aa1 Hsp90ab1 Hspa1a Hspa1b Hspa4l Hspa8 Hspd1 Hspe1 Hsph1
Htatip2 Dap Igf2bp2 Impact Ipo13 Jade3 Jag1 Kansl2 Kcmf1 Kcnab2 Kcnk13 Kctd9 Kdm3a Klhl21 Lancl3 Lrp8 Lrrfip2 Mafg Man1a2 Map1a Map2k3 Mcoln2 Mfsd6 Midn Mmp19
Mocos Mocs1 Mrtfb Nampt Nasp Nck2 Nckap1 Niban1 Nploc4 Nsfl1c Oga Osgin1 P4ha1 Panx1 Pdlim7 Pgam1 Pgd Phf1 Pip4p2 Pkm Plaa Plec Plk2 Plk3 Ppard
Ppfibp2 Ppp1r15a Prdx1 Prdx6 Procr Prr13 Psma1 Psma5 Psma7 Psmb3 Psmb4 Psmb5 Psmc1 Psmc2 Psmc3 Psmc4 Psmc5 Psmc6 Psmd1 Psmd11 Psmd12 Psmd14 Psmd2 Psmd3 Psmd4
Psmd5 Psmd7 Psme4 Ptges3 Ptgr1 Ptk2 Rabep1 Rad23b Raf1 Rhob Rims3 Riok3 Rit1 Rmc1 Rusc2 Safb2 Sec24d Spic Sertad2 Sh3d19 Slc16a9 Slc25a33 Slc2a1 Slc38a2 Slc39a4
Slc3a2 Slc40a1 Slc43a2 Slc48a1 Slc7a11 Smcr8 Spen Sqstm1 Srsf2 Srxn1 St13 Stip1 Sumf2 Tacc2 Taldo1 Tanc2 Tbcel Me1 Tcp11l1 Tma16 Tmt1a Treml4 Trrap Tshz1 Tuba1c
Tuba4a Tubb4b Txn1 Txnl1 Txnrd1 Ubap1 Ubb Ubc Ube2o Ube4b Ubr4 Ubxn4 Ulk1 Unc5b Vcp Whamm Ypel5 Ywhag Zc3h12c Zdhhc18 Zfand2a Zfp746 Znrf1 Zscan29 Zwint

Down-regulated or lower (250):
9930111J21Rik2, Loricrin, Abca1, Abcg1, Abcg3, Acp2, Actb, Actr3, Adar, Adcy7, Adgre5, AI607873, AIM1, Akap13, Ap1b1, Apobec1, Arhgap19, Arhgap4, Asb2, Bcl3, Btg2, C3ar1, C5ar1, Calhm6, Calm2,
Calr, Camkk2, Card11, Ccr5, Cd180, Cd2ap, Cd38, Cd47, Cd55, Cd72, Cd93, Clec12a, Clec2d, Clec4a3, Cmklr1, Cmpk2, Cnksr3, Cnn2, Coro1a, Csf2rb, Csf2rb2, Csk, Ctdsp1, Ctsc, Cxcr4,
Cybb, Cyrib, Cyth4, Dab2, Daxx, Ddx60, Dhrs3, Dhx58, Dse, Dtx3l, Ehd4, Eif2ak2, Epb41l1, Epsti1, Evi2a, Fam107b, Fam20c, Fbrsl1, Fcgr4, Fgd2, Fgl2, Fnbp1l, Foxp1, Frmd4a, Frmd4b,
Gas7, Gatm, Gbp6, Gbp7, Gbp9, Gcnt1, GM10800, Gm12250, Gm5431, Gpr65, Gtf2i, H2-T24, Hck, Heg1, Helz2, Herpud1, Hspa5, Ifi203, Ifi204, Ifi206, Ifi209, Ifi211, Ifi47, Ifih1, Ifit1,
Ifit2, Ifit3, Ifit3b, Ifngr1, Ighm, Igtp, Ikbke, Ikzf1, Il10ra, Il16, Irag2, Irf1, Irf9, Irgm1, Irgm2, Isg15, Itga9, Itgal, Itgb5, Itpkb, Itsn1, Jade2, Kcnn4, Kctd12, Lgals3bp,
Lgals9, Lgmn, Lima1, Tgs1, Lox, Lrp1, Ly6e, Lyn, Madd, Maf, Mafb, Marcksl1, Mcl1, Mfsd12, Mndal, Mpeg1, Mrtfa, Ms4a4c, Ms4a6b, Ms4a6c, mt-Nd2, Mtr, Mx1, Myo1e, Myo1g,
Ndrg1, Ndst1, Neurl3, Nfatc2, Nfkbiz, Nfxl1, Nr1h3, Nrros, Oas1a, Oas1g, Oas2, Oas3, Oasl2, P2rx7, P2ry6, Parp12, Parp14, Parp9, Pdia4, Pid1, Pik3cg, Pik3r5, Pim2, Pip4k2a, Pitpnc1,
Plxnb2, Pnp, Ptpn6, Pycard, Rap1b, Rasgrp1, Rassf2, Raver2, Rgl1, Rgs2, Rigi, Rin3, Rnf213, Rnpep, Rsad2, Rtl5, Rtp4, Samd9l, Scamp5, Sdc3, Selenop, Sema4d, Sema7a, Sla, Serinc3,
Serp1, Sesn1, Sh3bp1, Siglec1, Sik1, Sirpa, Sirpb1a, Slamf9, Slc12a9, Slc28a2, Slc31a2, Slc45a4, Slfn2, Slfn5, Slfn8, Sp100, Stat1, Stat2, Tagap, Tap1, Tbc1d8, Tcf4, Tent5a, Themis2, Tifab,
Tlr8, Tlr9, Tmtc4, Tnfaip8, Tnfrsf13b, Tor3a, Tpcn1, Trex1, Trim14, Trim21, Trim25, Trim30a, Trim34a, Txnip, Uba7, Ube2l6, Usp12, Usp18, Vav2, Vsir, Xaf1, Zbp1, Zc3h12d, Zfp36l1, Znfx1

Study: GSE85931
